Organism: Homo sapiens
Source: Enrichr library LINCS L1000 Chem Pert
Set type: genes differentially expressed after treatment with a drug or compound
Resource: https://clue.io/

Up-regulated or higher (142):
- OSBPL7 (oxysterol binding protein like 7)
- PRKX (protein kinase cAMP-dependent X-linked catalytic subunit)
- LDLRAP1 (low density lipoprotein receptor adaptor protein 1)
- IGHM (immunoglobulin heavy constant mu)
- CCDC30 (coiled-coil domain containing 30)
- STK38 (serine/threonine kinase 38)
- SYNRG (synergin gamma)
- MBTPS1 (membrane bound transcription factor peptidase, site 1)
- KCNJ13 (potassium inwardly rectifying channel subfamily J member 13)
- PAFAH1B1 (platelet activating factor acetylhydrolase 1b regulatory subunit 1)
- KAT8 (lysine acetyltransferase 8)
- KLHL27 (kelch like family member 27)
- DDX4 (DEAD-box helicase 4)
- TBC1D15 (TBC1 domain family member 15)
- IFT81 (intraflagellar transport 81)
- XK (X-linked Kx blood group antigen, Kell and VPS13A binding protein)
- CERK (ceramide kinase)
- NRXN3 (neurexin 3)
- IER3 (immediate early response 3)
- ABI2 (abl interactor 2)
- POU4F2 (POU class 4 homeobox 2)
- CYP2E1 (cytochrome P450 family 2 subfamily E member 1)
- HUS1 (HUS1 checkpoint clamp component)
- TOMM34 (translocase of outer mitochondrial membrane 34)
- ITIH4 (inter-alpha-trypsin inhibitor heavy chain 4)
- PRR16 (proline rich 16)
- ITGA4 (integrin subunit alpha 4)
- ITGB1BP1 (integrin subunit beta 1 binding protein 1)
- FGF8 (fibroblast growth factor 8)
- RNF167 (ring finger protein 167)
- CDC42EP1 (CDC42 effector protein 1)
- CTNNAL1 (catenin alpha like 1)
- PRNP (prion protein (Kanno blood group))
- DNMT1 (DNA methyltransferase 1)
- CDC42EP4 (CDC42 effector protein 4)
- CAST (calpastatin)
- TAPBPL (TAP binding protein like)
- GMFB (glia maturation factor beta)
- HDGFL3 (HDGF like 3)
- POU4F3 (POU class 4 homeobox 3)
- MOCS2 (molybdenum cofactor synthesis 2)
- IMPG1 (interphotoreceptor matrix proteoglycan 1)
- HGD (homogentisate 1,2-dioxygenase)
- LMO4 (LIM domain only 4)
- PLXNB2 (plexin B2)
- RENBP (renin binding protein)
- DBI (diazepam binding inhibitor, acyl-CoA binding protein)
- DDX31 (DEAD-box helicase 31)
- ALOX5AP (arachidonate 5-lipoxygenase activating protein)
- GFUS (GDP-L-fucose synthase)
- COPS7B (COP9 signalosome subunit 7B)
- NTRK2 (neurotrophic receptor tyrosine kinase 2)
- ARSD (arylsulfatase D)
- CD24 (CD24 molecule)
- HSPA4 (heat shock protein family A (Hsp70) member 4)
- NPRL3 (NPR3 like, GATOR1 complex subunit)
- GUF1 (GTP binding elongation factor GUF1)
- PLPBP (pyridoxal phosphate binding protein)
- NRIP3 (nuclear receptor interacting protein 3)
- RELB (RELB proto-oncogene, NF-kB subunit)
- ALG8 (ALG8 alpha-1,3-glucosyltransferase)
- PTMA (prothymosin alpha)
- SNX11 (sorting nexin 11)
- KCNMA1 (potassium calcium-activated channel subfamily M alpha 1)
- COMMD8 (COMM domain containing 8)
- LGR4 (leucine rich repeat containing G protein-coupled receptor 4)
- LRPAP1 (LDL receptor related protein associated protein 1)
- CPD (carboxypeptidase D)
- SEC63 (SEC63 protein translocation regulator)
- WSB1 (WD repeat and SOCS box containing 1)
- SFRP1 (secreted frizzled related protein 1)
- ANK1 (ankyrin 1)
- RNF19B (ring finger protein 19B)
- COL4A3 (collagen type IV alpha 3 chain)
- MIA2 (MIA SH3 domain ER export factor 2)
- TJAP1 (tight junction associated protein 1)
- COPS8 (COP9 signalosome subunit 8)
- AKAP13 (A-kinase anchoring protein 13)
- XPNPEP1 (X-prolyl aminopeptidase 1)
- PDX1 (pancreatic and duodenal homeobox 1)
- TCEAL4 (transcription elongation factor A like 4)
- IFT74 (intraflagellar transport 74)
- MOG (myelin oligodendrocyte glycoprotein)
- CPOX (coproporphyrinogen oxidase)
- NUDT9 (nudix hydrolase 9)
- PCBD1 (pterin-4 alpha-carbinolamine dehydratase 1)
- NRCAM (neuronal cell adhesion molecule)
- TMEM165 (transmembrane protein 165)
- APOBEC3A (apolipoprotein B mRNA editing enzyme catalytic subunit 3A)
- NPR1 (natriuretic peptide receptor 1)
- NASP (nuclear autoantigenic sperm protein)
- CWC25 (CWC25 spliceosome associated protein)
- ITGA7 (integrin subunit alpha 7)
- CHP2 (calcineurin like EF-hand protein 2)
- KIAA0319L (KIAA0319 like)
- FOXM1 (forkhead box M1)
- CXCR5 (C-X-C motif chemokine receptor 5)
- KCNJ14 (potassium inwardly rectifying channel subfamily J member 14)
- TCTN1 (tectonic family member 1)
- ECPAS (Ecm29 proteasome adaptor and scaffold)
- PRDX2 (peroxiredoxin 2)
- ABCB6 (ATP binding cassette subfamily B member 6 (LAN blood group))
- HUNK (hormonally up-regulated Neu-associated kinase)
- CEP85 (centrosomal protein 85)
- EPHX2 (epoxide hydrolase 2)
- INO80B (INO80 complex subunit B)
- ABHD6 (abhydrolase domain containing 6, acylglycerol lipase)
- MPZL1 (myelin protein zero like 1)
- MEAK7 (MTOR associated protein MEAK7)
- GCLC (glutamate-cysteine ligase catalytic subunit)
- UBR7 (ubiquitin protein ligase E3 component n-recognin 7)
- IGHMBP2 (immunoglobulin mu DNA binding protein 2)
- NUP210 (nucleoporin 210)
- IPPK (inositol-pentakisphosphate 2-kinase)
- TAX1BP1 (Tax1 binding protein 1)
- ZNF10 (zinc finger protein 10)
- NRXN2 (neurexin 2)
- ACD (ACD shelterin complex subunit and telomerase recruitment factor)
- VAMP4 (vesicle associated membrane protein 4)
- FZR1 (fizzy and cell division cycle 20 related 1)
- ABCC5 (ATP binding cassette subfamily C member 5)
- HSP90B1 (heat shock protein 90 beta family member 1)
- AQP7 (aquaporin 7)
- MPP3 (MAGUK p55 scaffold protein 3)
- TXNRD1 (thioredoxin reductase 1)
- SOS2 (SOS Ras/Rho guanine nucleotide exchange factor 2)
- NQO2 (N-ribosyldihydronicotinamide:quinone dehydrogenase 2)
- KLHL9 (kelch like family member 9)
- DICER1 (dicer 1, ribonuclease III)
- PCSK2 (proprotein convertase subtilisin/kexin type 2)
- FSD1 (fibronectin type III and SPRY domain containing 1)
- PDK3 (pyruvate dehydrogenase kinase 3)
- CYP1A2 (cytochrome P450 family 1 subfamily A member 2)
- PTPRF (protein tyrosine phosphatase receptor type F)
- ITPR1 (inositol 1,4,5-trisphosphate receptor type 1)
- P2RY13 (purinergic receptor P2Y13)
- PLA2G2E (phospholipase A2 group IIE)
- DSN1 (DSN1 component of MIS12 kinetochore complex)
- CEP76 (centrosomal protein 76)
- TM6SF1 (transmembrane 6 superfamily member 1)
- KIF22 (kinesin family member 22)
- CYP4A11 (cytochrome P450 family 4 subfamily A member 11)

Down-regulated or lower (98):
ABCA5, ABCF3, ADAP2, AFF1, AHNAK, AK2, AP1M2, APEH, ARHGAP25, ARHGAP35, ARTN, ATF4, ATG9A, ATP5PD, ATXN7L1, B9D2, BABAM2, BAHD1, BCAT1, BCR, BEND5, BGN, BPESC1, C10orf95, C6orf62,
CAMK1G, CASP10, CAV2, CCDC22, CCHCR1, CCL5, CDC40, CDK1, CEBPE, CENPM, CEP135, CES2, CIB2, CLDN7, CLEC4M, CLN5, COL8A1, COPS3, CREB3L1, CTNNA1, DHRS2, DHX9, DICER1, DNASE1L1, DNASE2,
DPYD, DSCR4, DVL2, EBAG9, EHMT1, EPB41L1, ERG, ESS2, ETHE1, EVA1B, FDPS, FOSL1, GAR1, GAS2, GATA3, GP2, GUCY1B1, H2AC11, HEBP1, HLF, HLTF, HMGCS1, HMGN2, ITGA5, ITGA6,
KIF18B, LOX, LST1, MAST2, NTRK2, NXT1, PLEKHJ1, PLP2, PRB1, PUM2, PVRIG, QTGAL, RRN3, SCARB1, SEC22B, SZRD1, TIMELESS, TIPARP, TOP2A, WIPI1, YJU2, ZNF821, ZNF91

Gene set: CPC005 A549 24H-naltrexone hydrochloride-10.0
